Organism: Homo sapiens
Source: Enrichr library LINCS L1000 Chem Pert Consensus Sigs
Set type: genes differentially expressed after treatment with a drug or compound
Resource: https://maayanlab.cloud/sigcom-lincs/#/Download

Up-regulated or higher (247):
ABCC4, ACACA, ACOT9, ACTA1, ADAM10, ADAM9, AGAP1, ALDH5A1, ALDH8A1, ALDOA, ALOX5AP, ANP32A, APMAP, ARHGEF12, ATP6V0E2, AUTS2, AZU1, BAALC, BANF1, C1RL, C9, CA12, CA2, CALM3, CALR,
CANT1, CAPN7, CASD1, CCNA2, CD200, CD84, CD9, CDC42, CENPE, CHD1L, CHD7, CHI3L1, CHI3L2, CHN1, CITED2, CKB, CLCA2, CLDND1, CNN3, COQ8A, CSGALNACT1, CSRP1, CTSG, CTSO, CTSS,
CTSZ, CX3CR1, CYBB, CYP2C8, DDX3Y, DEFB1, DOCK10, DOCK4, DYNC2H1, EDEM3, EFNB2, EIF1AY, EIF4G3, ELANE, EMP3, ENC1, EPHA3, EPN2, EREG, ESF1, ETNPPL, EVI2A, EXOC5, EXPH5, EXT1,
F12, F13A1, FADS2, FAM13A, FAR2, FBN2, FEZ2, FIS1, FLRT3, FN1, FNDC3B, FSCN1, FTH1, FXYD5, GFAP, GPSM2, GPX1, GRB7, GSAP, GSDMB, GSE1, GUCY1A1, HJURP, HLA-DQA1, HMBS,
HNRNPH1, HOMER3, HSD11B1, HSPA8, IKZF1, IL13RA1, IPO13, IRAK1, ITGA6, ITGAM, ITGB2, ITGBL1, ITPKB, KCNN4, KDM5D, KIF23, KLF7, KMT5B, KRT14, KRT7, LAPTM5, LDHB, LDOC1, LOXL2, LPAR1,
LRIG1, LRP8, LTBP1, LTF, LYST, MAK16, MAN1C1, MAP1A, MAP4K4, MAPK1, MCM6, MCM7, MEF2C, MFHAS1, MKNK1, MLXIP, MMP8, MOXD1, MPP1, MTA1, MTHFD1, MYB, NETO2, NFE2, NKX3-1,
NOTCH3, NPY, NRIP3, NSD2, NUP155, NVL, PAN2, PAXBP1, PBX3, PCDH9, PCF11, PCK1, PCNA, PFN2, PGGHG, PIK3CD, PLPP3, POGK, PPP1R14B, PPP4R3A, PRAME, PRKCA, PRR7, PRTN3, PTER,
PTPRA, RDX, RGS2, RHOH, RNASE2, RNASE3, RPL10, RPS4Y1, RRS1, RTN3, RYK, S100A2, S100A8, S100A9, SAMSN1, SEMA3C, SEMA5A, SFN, SH3BGRL3, SIRT3, SLC16A1, SLC1A3, SLC25A14, SLC25A37, SLC2A4RG,
SLC2A5, SLC2A6, SLC35E2B, SLC37A4, SLC4A4, SLC5A6, SLN, SNX10, SOD2, SRGN, STK32B, SUCLG2, SULF1, TAL1, TBL1XR1, TCF4, TCFL5, THEMIS2, THY1, TLR4, TMEM123, TMEM14B, TNFAIP2, TNNC2, TNNI2,
TNNT1, TNS3, TPSAB1, TPSB2, TRIM13, TSKU, TTN, TWIST1, UBQLN2, UFC1, UFL1, VCAM1, VEGFA, VPS72, VSIG4, WTAP, XPO7, YWHAE, ZIC1, ZNF22, ZNF395, ZNF423

Down-regulated or lower (245):
ACE2, ACTA2, ACTG2, ADGRG2, ADM, AFP, AGR2, AGTR1, AKR1B10, ANXA2, ANXA3, ANXA5, ANXA6, APOBEC3A, APOD, AQP3, ARHGEF3, ARMCX3, ARPC5, ATF3, ATF4, ATMIN, ATP1B3, ATP6V0E1, ATP6V1G1,
ATP9A, BAG1, BASP1, BMP7, BTG2, BTG3, CACNA1D, CACNA2D2, CALCA, CCDC47, CCN1, CCN2, CCND2, CD55, CD7, CDH17, CDKN1A, CEACAM1, CEACAM5, CEACAM6, CFB, CLEC2B, CLTB, CNN1, COL15A1,
COL21A1, COL6A3, COQ10B, CPE, CREB3L1, CRYAB, CTSA, CXADR, CXCL14, CYCS, CYP26B1, CYP4B1, DCPH1, DDIT3, DDX21, DEFA5, DMBT1, DNAJC12, DNASE1L3, DPP4, DSG3, DUOX2, DUSP5, E2F2, EDN1,
EDNRB, EGR2, EGR3, ELP1, EMP1, ENPP1, ETNK1, F3, FABP4, FGG, G0S2, GATA6, GCH1, GCNT3, GEM, GLRX3, GPC3, GPRC5A, GPX2, GPX3, GULP1, HERPUD1, HMOX1, HOXD1, HS3ST2,
IFI27, IFI44, IFIT1, IGFBP5, IL1RN, IL33R, IL6, INPP5F, IRF7, ISG15, ISG20, ITIH5, ITM2A, JPT1, KCNE4, KLF4, KLK10, KRT13, KRT15, KRT19, KYNU, LAMB3, LGALS3, LIMS1, LXN,
MAFF, MAP1LC3B, MAPKAPK3, MBD2, MCOLN1, MEP1A, MFAP4, MFAP5, MGLL, MGP, MMP10, MSLN, MSMB, MSRB2, MTHFD2, MUC4, MX1, MX2, MXD1, MYH11, NAA60, NANS, NEFM, NEU1, NHERF1,
NPTN, NPY1R, NQO2, NR4A1, OAS1, OAS3, OASL, OGN, OLFM1, OLFM4, OSBPL10, PAPSS2, PARM1, PCP4, PCSK1N, PDGFD, PDGFRL, PEG10, PEG3, PELI1, PHLDA1, PIP4K2C, PIR, PROM1, PRPF4,
PTCH1, RAB5IF, RABAC1, RARRES2, RASIP1, RBBP8, RBKS, RBP1, RETREG3, RNF103, ROBO1, S100P, SCAND1, SCGB2A2, SCNN1A, SCUBE2, SEC31A, SELENOP, SERPINA1, SERPINA5, SERPINB5, SERPINB9, SFRP1, SGCE, SGK1,
SIGLEC1, SLC19A2, SLC24A3, SLC25A46, SLC6A14, SMARCA1, SNAP23, SPARCL1, SPRY4, SPTSSA, ST6GALNAC5, STAT3, STC1, STIMATE, STON1, SUSD4, SWAP70, TAC1, TAGLN, TCIM, TENT5A, TESC, TFF1, TFF3, TGFBR3,
THBD, TIMP4, TM4SF1, TM4SF20, TRH, TSPAN13, TUBB6, TXNDC9, TYMP, U2AF1, UBE2B, UPP1, VPS35, VWF, WFDC1, WIPI1, WWOX, YME1L1, YWHAB, ZNF185

Set: WY-01-045
